Organism: Homo sapiens
Source: Enrichr library LINCS L1000 Chem Pert
Set type: genes differentially expressed after treatment with a drug or compound
Resource: https://clue.io/

Up-regulated or higher (26):
ABCA1, ACTL7A, CEP76, CYP1A2, CYP2E1, HTR5A, HUS1, IFT122, IFT74, ITGB1BP1, KCND3, KDM4A, KLHL9, KLK8, LAMP2, MLEC, NRG1, PRPF4, PTGDR, RELB, RPAIN, SH2D3A, SIGLEC8, SPICE1, TAPBPL,
YME1L1

Down-regulated or lower (14):
ABHD2, AP3S2, ARMH3, CACNB1, CCL18, CDK5RAP3, COL8A1, DDX19A, DHRS2, GINS2, GOLGB1, GULP1, PSMC6, SIRT5

Set: CPC001 PC3 24H-tenidap-10.0
